Organism: Homo sapiens
Source: Enrichr library LINCS L1000 Chem Pert
Set type: genes differentially expressed after treatment with a drug or compound
Resource: https://clue.io/

Up-regulated or higher (107):
IRS1 ADRB2 ACSM3 TNNT1 ZNF451 GABARAPL1 CRYAB PTGER4 HSPA1A GUCY1B1 INSR ATP6V1A ITPRID2 WLS PPID HSPA8 EIF4B ZKSCAN1 CAT CRYZ FOXJ3 OGDHL MYL6B TOB1 EIF2S3
AFF1 CCNG1 KIAA0232 HSP90AB1 N4BP2L2 CCNB2 TSPYL5 GOLGB1 AHSA1 ATP5MC2 KIF20A GLUL COBL HSPD1 H2AC6 PDZD8 IGBP1 MFAP3L LDHB SDCBP MAOA BAG3 NBR1 CARMIL1 AKAP9
MATN2 HNRNPH2 JMJD6 VAV3 BEX3 SLC6A14 DLK1 KRT19 FXR1 PFKM PCCA MAP2K6 PSMD10 FOXD1 HSPA4L ST13 HSPH1 PROM1 BEX4 MME HSPA2 PDZK1 PNPLA4 MMUT C1orf54
LTA4H PIK3R4 HMGCS2 RHOBTB3 KLK11 EGFR FGFR2 DST KAT6B SLC26A2 DEFB1 PECR SCGB2A1 PDCD4 F2R ZC3H13 HDGFL3 ANO1 EGF BRD8 HERC5 TOMM34 RGS5 PFDN5 PCYOX1
HSD17B11 SCGB1D2 PNMA8A OBSL1 TNNC1 COBLL1 SLC3A1

Down-regulated or lower (100):
ABCB6, ABCC3, ACAT2, ADGRG1, AKR1B10, AKR1C1, AKR1C2, AKR1C3, AMDHD2, ARPC1B, BAMBI, BMP2, CCL2, CD48, CD52, CDC25A, CDC45, CDC6, CDK1, CEBPB, CENPU, CKLF, CORO1A, CRELD2, CRLF1,
CSTA, DCTPP1, DHCR7, DHRS2, DLX2, DSCC1, DTL, DYNLT1, EIF4EBP1, EIF5A, EZH2, FABP5, FAH, FKBP11, FRZB, G6PD, GADD45B, GCLM, GINS1, GINS2, GNAS, GYPC, HHEX, HOPX, ID1,
ID3, IER3, IFT25, IKBKE, IL32, INHBA, JAG1, KRT6B, LMCD1, LMO3, LRP8, LTB, MCM10, MCM5, MMD, MMP9, MYBL1, MYBL2, NFKBIA, NQO1, NTS, NXT1, OSBPL10, PAFAH1B3, PEA15,
PMEPA1, PMP22, PNP, POLE2, PRKCD, PRSS2, PTGDS, PYCR1, RELB, RFTN1, RTN1, SERPINE1, SLC7A11, SNRNP25, SOD2, SPP1, SULF1, TCFL5, TGFBI, TKTL1, TM4SF1, TNFAIP2, TUBB2A, TUBB4B, WT1

Gene list: LJP005 SKBR3 24H-NVP-AUY922-0.37
